# mephentermine-4707

Organism: Homo sapiens
Source: Harmonizome dataset CMAP Signatures of Differentially Expressed Genes for Small Molecules
Set type: small molecule perturbation
Association: gene-small molecule associations by differential expression of gene following small molecule perturbation
Measurement: gene expression by microarray

Increased expression (100):
NR5A2, TOP3B, CRISP2, SCAND2P, TRAK1, OAS1, GLRX3, PLSCR1, SCRN3, AFAP1, BHLHE40, LGALS2, PNMA8A, CDK13, IFI6, DTNA, CD47, GSN, RBBP9, OAS2, TRIM21, PML, SHFL, IFIH1, RMND5A,
SLC7A8, EN2, BTG2, TGM2, RRAGB, COL4A1, IFIT1, MTHFR, HFE, BST2, GJA8, HSPG2, QSER1, IFIT5, IRF9, RUNX1, RAB40C, RPL35A, PLEKHS1, RIN3, CSF1, OGFOD2, LOX, NCALD, NFATC3,
ISG15, ZNF76, IFITM1, OR10C1, ZC3H13, ALOX15, ZNF24, RNGTT, SP110, RRN3P1, COBLL1, APBB2, SIM2, LAMP3, TDRKH, NFKBIL1, BAZ2A, HERC6, HS6ST1, MCM3AP, PDPR, MAPK8, MAPK11, GLYR1, RIGI,
HERC5, OASL, YTHDC2, LGALS3BP, HSF1, MX2, DDR1-DT, SP100, ZNF204P, KCNJ3, SOCS6, PVR, OAS3, PARP12, MRAS, STAT1, C1orf54, EIF4EBP2, PPIL2, IFI35, IFI27, SLC35C1, ZNF609, FOXG1, DDX60

Decreased expression (95):
ACSL4 ACVR2B ALG12 APBA3 ARC ASPHD1 ATP13A2 ATP8B2 B9D2 BRAF C22orf46P CAPRIN2 CBX7 CD3D CD79A CLCN2 CORT CRELD1 CTIF CUZD1 DDX54 DNALI1 DYSF ELOA2 ELP6
ERCC6 ERN2 ETAA1 FANCE FLJ21369 GLRA1 GNG4 GNL1 HCFC2 HMOX1 HOXC8 HSD17B1 HSPB6 HYI IFT140 IKBKE IRF6 KBTBD11 KLHL25 KLHL36 KREMEN2 KRT31 LIN7A LINC03124 LMBR1L
MBL1P MGC12488 MNX1 MTA2 NOCT OPA3 OR7E47P PAIP2B PER3 PKD1L1-AS1 PLCB3 POLM PRB3 PRKACG RAB3IL1 RAD54L2 RELB RGS2 RIBC2 RIN1 RNF126P1 RPAP2 RPUSD2 RTL10 RUSC2
SCGB2A2 SH2D4A SPAG4 SPATA2L SPTLC3 TAB1 TBX19 TENT5C TMEM212 TMPRSS3 TNFSF9 TRNAU1AP TRPM4 TUBB2B UNC93B1 ZKSCAN3 ZNF35 ZNF510 ZNF696 ZNHIT2
